Set: OA-10-PB21_10uM
Species: Homo sapiens
Database: Harmonizome dataset NIBR DRUG-seq U2OS MoA Box Gene Expression Profiles
Description: Dose=10uM, Tiospirone, alpha1-Adrenoceptor Antagonists targeting ADRA1B, HTR1E, HTR1F (Novartis, 55752)
Link: https://pubchem.ncbi.nlm.nih.gov/compound/55752
Set type: drug perturbation
Association: gene-drug perturbation associations by differential expression of gene following drug perturbation
Measurement: gene expression by RNA-seq

Increased expression (98):
- FDFT1 (farnesyl-diphosphate farnesyltransferase 1)
- SH3D19 (SH3 domain containing 19)
- ERG28 (ergosterol biosynthesis 28 homolog)
- DHCR7 (7-dehydrocholesterol reductase)
- FDPS (farnesyl diphosphate synthase)
- MVD (mevalonate diphosphate decarboxylase)
- TMEM97 (transmembrane protein 97)
- SCD (stearoyl-CoA desaturase)
- RPLP1 (ribosomal protein lateral stalk subunit P1)
- TNNI3 (troponin I3, cardiac type)
- SOAT2 (sterol O-acyltransferase 2)
- HMGCS1 (3-hydroxy-3-methylglutaryl-CoA synthase 1)
- AP1M2 (adaptor related protein complex 1 subunit mu 2)
- NSDHL (NAD(P) dependent 3-beta-hydroxysteroid dehydrogenase NSDHL)
- GUK1 (guanylate kinase 1)
- ATP6V0B (ATPase H+ transporting V0 subunit b)
- ACSS2 (acyl-CoA synthetase short chain family member 2)
- MSMO1 (methylsterol monooxygenase 1)
- NPC2 (NPC intracellular cholesterol transporter 2)
- RPL18A (ribosomal protein L18a)
- QPRT (quinolinate phosphoribosyltransferase)
- COX8A (cytochrome c oxidase subunit 8A)
- FADS2 (fatty acid desaturase 2)
- RPS3 (ribosomal protein S3)
- TMEM258 (transmembrane protein 258)
- ITGB5 (integrin subunit beta 5)
- TMSB10 (thymosin beta 10)
- TSTD1 (thiosulfate sulfurtransferase like domain containing 1)
- UQCR11 (ubiquinol-cytochrome c reductase, complex III subunit XI)
- RPS29 (ribosomal protein S29)
- RPL37A (ribosomal protein L37a)
- RPS27 (ribosomal protein S27)
- RPL18 (ribosomal protein L18)
- RPL34 (ribosomal protein L34)
- ZNHIT1 (zinc finger HIT-type containing 1)
- RPS19 (ribosomal protein S19)
- COX6B1 (cytochrome c oxidase subunit 6B1)
- RPS9 (ribosomal protein S9)
- RPLP2 (ribosomal protein lateral stalk subunit P2)
- RPL38 (ribosomal protein L38)
- UQCRQ (ubiquinol-cytochrome c reductase complex III subunit VII)
- UBA52 (ubiquitin A-52 residue ribosomal protein fusion product 1)
- CD9 (CD9 molecule)
- GABARAP (GABA type A receptor-associated protein)
- YIF1A (Yip1 interacting factor homolog A, membrane trafficking protein)
- A1BG (alpha-1-B glycoprotein)
- SERF2 (small EDRK-rich factor 2)
- RPS10 (ribosomal protein S10)
- PFDN5 (prefoldin subunit 5)
- MMAB (metabolism of cobalamin associated B)
- RPS15 (ribosomal protein S15)
- SSR4 (signal sequence receptor subunit 4)
- RPS21 (ribosomal protein S21)
- FASN (fatty acid synthase)
- TIMM17B (translocase of inner mitochondrial membrane 17B)
- MYL2 (myosin light chain 2)
- CRYAB (crystallin alpha B)
- FAU (FAU ubiquitin like and ribosomal protein S30 fusion)
- RPS16 (ribosomal protein S16)
- RPS7 (ribosomal protein S7)
- ELOVL5 (ELOVL fatty acid elongase 5)
- MYL12B (myosin light chain 12B)
- TIMP1 (TIMP metallopeptidase inhibitor 1)
- RPL35A (ribosomal protein L35a)
- LMBR1 (limb development membrane protein 1)
- CCN2 (cellular communication network factor 2)
- RPL41 (ribosomal protein L41)
- RPL39 (ribosomal protein L39)
- RPL13A (ribosomal protein L13a)
- MT2A (metallothionein 2A)
- MYL12A (myosin light chain 12A)
- RNASEK (ribonuclease K)
- UBC (ubiquitin C)
- SLC39A13 (solute carrier family 39 member 13)
- RPL28 (ribosomal protein L28)
- KRT34 (keratin 34)
- RABAC1 (Rab acceptor 1)
- C12orf57 (chromosome 12 open reading frame 57)
- ALKBH7 (alkB homolog 7, RNA demethylase)
- RPL27 (ribosomal protein L27)
- RPS18 (ribosomal protein S18)
- RPS17 (ribosomal protein S17)
- ATOX1 (antioxidant 1 copper chaperone)
- C19orf33 (chromosome 19 open reading frame 33)
- ROMO1 (reactive oxygen species modulator 1)
- APOBEC3B (apolipoprotein B mRNA editing enzyme catalytic subunit 3B)
- MVP (major vault protein)
- TSEN34 (tRNA splicing endonuclease subunit 34)
- ALDOC (aldolase, fructose-bisphosphate C)
- HSD17B7 (hydroxysteroid 17-beta dehydrogenase 7)
- MUSK (muscle associated receptor tyrosine kinase)
- HMGA1 (high mobility group AT-hook 1)
- MVK (mevalonate kinase)
- RPS12 (ribosomal protein S12)
- OST4 (oligosaccharyltransferase complex subunit 4, non-catalytic)
- AKR1A1 (aldo-keto reductase family 1 member A1)
- ZNF90 (zinc finger protein 90)
- TRIB3 (tribbles pseudokinase 3)

Decreased expression (52):
- LRRC37B (leucine rich repeat containing 37B)
- RXYLT1 (ribitol xylosyltransferase 1)
- MYL6 (myosin light chain 6)
- NFKBIA (NFKB inhibitor alpha)
- PPDPF (pancreatic progenitor cell differentiation and proliferation factor)
- ZNF740 (zinc finger protein 740)
- RBPJ (recombination signal binding protein for immunoglobulin kappa J region)
- SF3B6 (splicing factor 3b subunit 6)
- PPM1G (protein phosphatase, Mg2+/Mn2+ dependent 1G)
- CDC20 (cell division cycle 20)
- RPL11 (ribosomal protein L11)
- TARDBP (TAR DNA binding protein)
- PFDN1 (prefoldin subunit 1)
- RRM2 (ribonucleotide reductase regulatory subunit M2)
- KRT81 (keratin 81)
- EDN2 (endothelin 2)
- KRT80 (keratin 80)
- UBAP2 (ubiquitin associated protein 2)
- SLC25A21 (solute carrier family 25 member 21)
- MAGED1 (MAGE family member D1)
- NCOA3 (nuclear receptor coactivator 3)
- FAM168B (family with sequence similarity 168 member B)
- LAMB3 (laminin subunit beta 3)
- SMTN (smoothelin)
- FLOT1 (flotillin 1)
- IARS2 (isoleucyl-tRNA synthetase 2, mitochondrial)
- INTS4 (integrator complex subunit 4)
- IFNGR1 (interferon gamma receptor 1)
- ZCRB1 (zinc finger CCHC-type and RNA binding motif containing 1)
- SF3A1 (splicing factor 3a subunit 1)
- CDKN3 (cyclin dependent kinase inhibitor 3)
- ZNF263 (zinc finger protein 263)
- KIF5B (kinesin family member 5B)
- CERS6 (ceramide synthase 6)
- SAV1 (salvador family WW domain containing protein 1)
- VPS26B (VPS26 retromer complex component B)
- MARCKSL1 (MARCKS like 1)
- SUV39H1 (SUV39H1 histone lysine methyltransferase)
- SPG21 (SPG21 abhydrolase domain containing, maspardin)
- SRMS (src-related kinase lacking C-terminal regulatory tyrosine and N-terminal myristylation sites)
- RPL4 (ribosomal protein L4)
- PRELID1 (PRELI domain containing 1)
- NOP56 (NOP56 ribonucleoprotein)
- PARD3 (par-3 family cell polarity regulator)
- HNRNPAB (heterogeneous nuclear ribonucleoprotein A/B)
- SLC25A28 (solute carrier family 25 member 28)
- TOR1B (torsin family 1 member B)
- IQCC (IQ motif containing C)
- MEPCE (methylphosphate capping enzyme)
- DNAJC11 (DnaJ heat shock protein family (Hsp40) member C11)
- BRF2 (BRF2 general transcription factor IIIB subunit)
- DAND5 (DAN domain BMP antagonist family member 5)
